# CRCGN014_HEPG2_24H:D06

Organism: Homo sapiens
Source: Harmonizome dataset Carcinogenome Chemical Perturbation Carcinogenicity Signatures
Set type: small molecule perturbation
Association: gene-small molecule perturbation associations by differential expression of gene following small molecule perturbation
Measurement: gene expression by L1000 assay

paracetamol 41.2 um perturbation at 24 h in HEPG2 (Carcinogenome)

Increased expression (30):
- INPP4B (inositol polyphosphate-4-phosphatase type II B)
- ANO1 (anoctamin 1)
- ABCC5 (ATP binding cassette subfamily C member 5)
- CBR3 (carbonyl reductase 3)
- ADRB2 (adrenoceptor beta 2)
- CIAO3 (cytosolic iron-sulfur assembly component 3)
- UBQLN2 (ubiquilin 2)
- CCL2 (C-C motif chemokine ligand 2)
- CLPX (caseinolytic mitochondrial matrix peptidase chaperone subunit X)
- AMDHD2 (amidohydrolase domain containing 2)
- RPP38 (ribonuclease P/MRP subunit p38)
- MAP7 (microtubule associated protein 7)
- LYN (LYN proto-oncogene, Src family tyrosine kinase)
- CXCL2 (C-X-C motif chemokine ligand 2)
- ADGRE5 (adhesion G protein-coupled receptor E5)
- SQOR (sulfide quinone oxidoreductase)
- SFTPB (surfactant protein B)
- TIAM1 (TIAM Rac1 associated GEF 1)
- PIP4K2B (phosphatidylinositol-5-phosphate 4-kinase type 2 beta)
- NUDT9 (nudix hydrolase 9)
- KDM5A (lysine demethylase 5A)
- MTERF3 (mitochondrial transcription termination factor 3)
- BAX (BCL2 associated X, apoptosis regulator)
- BIRC2 (baculoviral IAP repeat containing 2)
- TIMM17B (translocase of inner mitochondrial membrane 17B)
- CHN1 (chimerin 1)
- MCM3 (minichromosome maintenance complex component 3)
- PFKL (phosphofructokinase, liver type)
- PPARG (peroxisome proliferator activated receptor gamma)
- SKIC8 (SKI8 subunit of superkiller complex)

Decreased expression (26):
- LDHD (lactate dehydrogenase D)
- MRPS2 (mitochondrial ribosomal protein S2)
- CASP7 (caspase 7)
- UGDH (UDP-glucose 6-dehydrogenase)
- GTPBP8 (GTP binding protein 8)
- VAT1 (vesicle amine transport 1)
- CNDP2 (carnosine dipeptidase 2)
- DNAJA3 (DnaJ heat shock protein family (Hsp40) member A3)
- CHMP4B (charged multivesicular body protein 4B)
- TLCD3A (TLC domain containing 3A)
- RGS2 (regulator of G protein signaling 2)
- ARID5B (AT-rich interaction domain 5B)
- TES (testin LIM domain protein)
- TM9SF3 (transmembrane 9 superfamily member 3)
- PLEKHJ1 (pleckstrin homology domain containing J1)
- TARBP1 (tRNA guanosine 2 -O-methyltransferase TARBP1)
- HIF1A (hypoxia inducible factor 1 subunit alpha)
- HLA-DMA (major histocompatibility complex, class II, DM alpha)
- HMGCS1 (3-hydroxy-3-methylglutaryl-CoA synthase 1)
- TLR4 (toll like receptor 4)
- FGFR4 (fibroblast growth factor receptor 4)
- ERC2 (ELKS/RAB6-interacting/CAST family member 2)
- PKIG (cAMP-dependent protein kinase inhibitor gamma)
- YME1L1 (YME1 like 1 ATPase)
- CDKN1B (cyclin dependent kinase inhibitor 1B)
- SEC24C (SEC24 homolog C, COPII component)
